Organism: Mus musculus (genes given as human orthologs)
Source: ChEA3 benchmark signatures
Content: genes that go up after a single transcription factor is knocked out, knocked down or overexpressed (GEO study)

Genes (4):
- GKN1 (gastrokine 1)
- GKN2 (gastrokine 2)
- HKDC1 (hexokinase domain containing 1)
- TTR (transthyretin)

Experiment: GATA3 OE MOUSE GSE12999 CREEDSID GENE 2531 UP
